Gene set: PSG9
Species: Homo sapiens
Database: Enrichr library LINCS L1000 CRISPR KO Consensus Sigs
Set type: genes differentially expressed after knockdown, knockout, mutation or overexpression of the named gene
Resource: https://maayanlab.cloud/sigcom-lincs/#/Download

Up-regulated or higher (243):
ABAT, ACOT13, ACTA1, ADGRF5, ADIPOQ, ADIRF, ADM, ALB, ALDH3A2, AMIGO2, AMOTL2, ANXA3, ANXA4, ARHGAP29, ASPN, ASS1, ATF3, ATP1B3, ATP6V1D, AZGP1, BCL2L1, BEX4, BIK, BST2, BTG2,
CA2, CCL8, CCN1, CCNG2, CD52, CD55, CD79B, CD9, CDKN1A, CDKN1C, CDKN2C, CEACAM6, CFB, CFD, CHAC1, CHI3L1, CHST15, CITED2, CKM, CLDN3, CLDN4, CLIC5, CNIH4, COG7, CRABP2,
CRIP1, CRYM, CST1, CTSC, CTSD, CTSK, CXCL10, CXCL11, CXCL14, CYB5R1, DCN, DDX3X, DNAJC12, DNMT3A, DPP4, DPYSL2, DUSP11, ECM1, ECM2, EGFL6, EGR2, ELOC, ENPP1, ESR1, EVI2A,
FABP4, FABP5, FADS3, FN1, FOLR1, G0S2, GADD45A, GAS1, GCH1, GCHFR, GLRX2, GREM1, GULP1, HERC5, HMGN3, HMOX1, HPCA, HS2ST1, HSPA1A, HSPB8, ID3, IER5, IFI27, IFI44, IFI6,
IFIT1, IGF1R, IL17RB, INAVA, IRF7, ISG15, KIAA0040, KLHL41, KRT19, KRT23, KRT7, KRT8, LAMA5, LCN2, LPL, LUM, LXN, LYN, MAF, MAP2K1, MAP7, MB, MDK, MEST, MLPH,
MREG, MRPL13, MVP, MX1, MYL1, NEU1, NPEPL1, NPY1R, NSG1, NUAK1, NUPR1, NVL, OAS1, OSBPL10, OSBPL1A, PAN2, PDGFRA, PDGFRL, PDLIM3, PEG10, PELI1, PKP2, PLAAT3, PLCXD1, PLEKHM1,
PLIN2, PLXNB2, PODXL, PPARG, PPIC, PPL, PRKAR2B, PRSS23, PTGIS, PTK2B, PTS, PUDP, RAB11FIP1, RAB9A, RARRES2, RBP4, RCAN2, RGCC, RGS16, RHOBTB3, RND3, RPS27L, RRAGC, RRAGD, RSAD2,
RTN2, S100A4, S100A8, SCG5, SCGB2A1, SCNN1A, SCPEP1, SDCBP, SEMA3B, SEMA3C, SEPHS2, SERPINA5, SFRP4, SGCE, SIKE1, SIM2, SIX1, SLC2A6, SLC38A1, SLC38A2, SLC39A8, SLCO3A1, SLCO4A1, SLN, SLPI,
SNAI2, STK38, STS, TAF9, TAGLN, TAP1, TBC1D9, TCEAL9, TCL1A, TFPI2, THBS1, THY1, TIPARP, TM4SF1, TMED5, TMEM126B, TMPRSS3, TNNC1, TNNC2, TNNI2, TNNT1, TOB1, TPBG, TPM4, TPPP3,
TRAF5, TRIM22, TSPAN12, TSPAN4, TTC9, TTN, TUBB2B, UGP2, VAMP8, VPREB3, WASF1, WASL, WDR7, WSB1, WTAP, YPEL5, ZDHHC11, ZFPM2

Down-regulated or lower (246):
FRAT2, QDPR, TBCD, SELENOW, LTF, LOXL1, MS4A6A, BIRC5, KIF1B, ALDH1A1, EVL, PRAME, TGFBR2, RPS9, PRF1, DROSHA, ANP32E, MAMLD1, TM9SF3, GANAB, KDM5D, PFN1, NPM3, RPS6KA1, CDH2,
SAE1, HMGCS1, PTCH1, GPATCH8, GNAZ, CXCL5, CAPNS1, DLGAP5, CASP2, EIF1AY, TESC, DMD, PIP4K2B, ERAP2, IL2RB, ITIH2, FGFR3, CREB3L1, NCAPH, ALOX5AP, PRPF31, CHPT1, PPIF, CYP3A5, TPX2,
LAPTM4B, PDE4B, MBOAT7, RPL36, KIF15, JADE1, GNAI2, OLFM1, CXCL8, PASK, CYBRD1, PAK1, ANO10, BCLAF1, SLC25A37, CLNS1A, ACTB, ALDH1A2, ASF1B, SRR, ZNF274, F2R, SLC6A8, CASC3, CAVIN2,
PTPRZ1, SLC7A11, CPS1, TNIK, ITGB3, APOC2, CCR7, KIF4A, SI, TKTL1, ENPP2, CLCA1, SNX11, SNCA, AKAP7, NMB, DHRS11, LCP2, RFC5, NME4, RPS4Y1, SLC37A4, IGFBP2, SF3B3, IGSF1,
GATAD2A, FOXM1, MCM5, CHEK2, FCGBP, GPI, AKR1B10, PRMT1, SRC, AQP1, EDNRB, NT5DC2, TAL1, HAL, CSGALNACT1, NEIL3, UTRN, SLA, XK, KAT7, IGFBP1, TNC, DRC9, PRPF19, GNAQ,
P4HB, TAF15, EIF3K, GLG1, GIMAP5, PRC1, KLRK1, FBL, A2M, PITRM1, ASCL1, OXA1L, CD3E, ITGA6, RNASET2, NTS, LIG1, TAF9B, CRLF1, RUNX3, P2RY14, EIF4B, KIF20A, CLCA2, P2RY13,
RUVBL2, PCGF2, NMT2, COL1A2, PPBP, KCNJ15, SELL, RPL35, VCP, IMPA2, ADORA3, FCER1A, ADAM28, GRIA2, GAPDH, STOM, EEF1D, SLC7A1, PRKCH, RPL29, PGD, GOLGA1, VWF, COL18A1, NKG7,
ARG1, NF2, UAP1, CRAT, TUBB, IMPDH2, OLFM4, MOXD1, SERPINA3, SHCBP1, PF4, KIF11, ABCG2, IKZF1, DHCR7, CAAP1, UBE2S, CORO1A, TCN1, ECPAS, ALDH18A1, NRN1, ALCAM, RBMX, TCTN3,
RAMP3, ACO1, HBB, AXL, MELK, TXNIP, MMRN1, SPARC, CCNA2, SACS, FBXW4, CEP55, EEF2, DDX3Y, CX3CR1, EIF2AK1, GCLC, TTC3, GPX2, ADGRA3, CSF1R, XPO7, STAT3, DEFA5, TAGLN2,
TRMT5, SNRPA, RPS5, JPT2, PDZD8, NEK2, ARHGAP19, COX15, SERPINB3, LMNB2, SORD, TRIM28, LGALS1, SFTPB, ACACA, OGFOD3, HLTF, PHB2, ENO2, DKK1, DIRAS3
